# GSE229973 4 V 1 CISPLATIN HUMAN

Organism: Homo sapiens
Source: Enrichr library RummaGEO DrugPerturbations 2025
Set type: genes differentially expressed after treatment with a drug or compound
Resource: https://rummageo.com/

Up-regulated or higher (1176):
AAMP, ABCF2, ACAD9, ACD, ACOD1, ADAMTS1, ADGRB2, ADISSP, ADPRS, ADRM1, AEN, AGO1, AGO2, AGPAT5, AHCTF1, AHSA1, AIF1L, AIRIM, AK8, AKAP17A, AKAP8, AKAP8L, AKIRIN1, AKR1B1, ALAS1,
ALDH1B1, ALG3, ALKBH1, ALYREF, AMER1, AMMECR1L, AMPD2, ANAPC5, ANGEL1, ANGPTL8, ANKRD42, ANKRD9, AOX1, AP3M2, APEH, APEX2, APOBEC3B, APOL3, ARHGEF19, ARHGEF2, ARIH2, ARL14EP, ARL6IP1, ARNT2, ARRB2,
ARRDC2, ASB6, ASF1B, ASPNAT, ASTE1, ATAD2, ATAD3A, ATAD3B, ATF3, ATG101, ATG16L1, ATP13A3, ATP6V0B, ATXN1L, ATXN7L3B, AUNIP, AUP1, AURKB, AVL9, AVPI1, BAG5, BAIAP2L2, BAX, BCAR1, BCL2L12,
BIRC2, BLM, BOP1, BRD2, BRD8, BRI3BP, BRMS1L, BTG1, BUD23, BYSL, C11orf24, C19orf25, C1orf122, C1orf198, C3orf52, C4orf46, C5orf24, C8orf33, C9orf78, CACTIN, CACYBP, CALHM2, CALR, CARNMT1, CASP2,
CASP3, CASP8AP2, CASP9, CBFB, CBL, CBLL1, CBX6, CC2D1A, CCAR2, CCDC112, CCDC137, CCDC142, CCDC85B, CCDC86, CCDC9, CCHCR1, CCL20, CCN2, CCN3, CCND3, CCNE2, CCNT1, CCT2, CCT3, CCT5,
CCT7, CD2BP2, CD55, CD83, CDC20, CDC25A, CDC34, CDC37, CDC42EP3, CDC6, CDCA3, CDCA5, CDH5, CDIPT, CDK10, CDK11A, CDK2, CDK4, CDK5R1, CDR2, CDR2L, CDT1, CEBPG, CENPO, CENPQ,
CENPT, CENPX, CEP152, CEP78, CEP85, CERS2, CFAP157, CFAP20, CGAS, CHAC1, CHAF1A, CHAMP1, CHERP, CHORDC1, CHPF, CHSY1, CHTOP, CIAPIN1, CIB1, CIP2A, CITED2, CKB, CKS1B, CLCN2, CLPTM1,
CLSPN, CLTRN, CLU, CLUH, CNNM3, CNST, COA3, COA7, COASY, COMMD5, COQ8A, COTL1, COX19, CPNE7, CRCP, CRK, CRY1, CSF3, CSNK1E, CSRNP2, CSRP1, CSRP2, CSTF2, CTNNAL1, CTPS1,
CTSF, CTU1, CTXN1, CXCL16, CXXC1, CYB561, CYB5D1, CYP24A1, CYP26B1, CYTH2, DAGLB, DAPK3, DAXX, DBN1, DCAF13, DCP1A, DCTPP1, DDI2, DDIAS, DDX1, DDX11, DDX18, DDX19A, DDX24, DDX27,
DDX39B, DDX41, DDX46, DDX49, DDX52, DDX54, DDX55, DDX56, DEDD2, DFFA, DGCR6L, DGKE, DGKZ, DHDDS, DHH, DHX16, DHX33, DHX37, DHX38, DIAPH1, DIS3, DKC1, DLL4, DLX1, DNAAF2,
DNAJA1, DNAJA3, DNAJB11, DNAJC5, DNAJC6, DNAJC7, DNAJC9, DNMT1, DNTTIP2, DOHH, DPF2, DPH2, DR1, DSCC1, DTL, DUS3L, DUSP12, DUSP14, DUSP2, DUSP3, DUSP4, DUSP6, DUSP7, DVL2, DVL3,
DYNLL2, DYRK3, E2F1, E2F2, E2F4, E2F7, EAF1, EBNA1BP2, EDC4, EEF1AKMT4, EEF2KMT, EFTUD2, EIF1AD, EIF2B4, EIF2S1, EIF3B, EIF3C, EIF3G, EIF3J, EIF4EBP2, EIF5AL1, ELOA, ELOF1, ELOVL4, EMD,
EMG1, ENC1, ENTR1, EP300, EPHA2, EPOP, ERAL1, ERAS, ERCC3, ERI1, ESCO2, ESF1, ESS2, ETNK1, ETV4, ETV5, EXO1, EXOSC2, EZH2, F2RL1, FAM168B, FAM241A, FAM50A, FAM53C, FAM91A1,
FANCA, FANCB, FANCI, FARSA, FASTKD4, FASTKD5, FBH1, FBXL6, FBXO28, FBXO45, FBXO46, FBXW9, FEN1, FHL2, FHOD1, FKBP11, FKBP4, FLAD1, FLVCR1, FOSL1, FOXC1, FOXF2, FOXM1, FOXRED2, FRAT2,
FRMD8, FSCN1, FSD1, FTSJ1, FTSJ3, FUCA2, FUS, FUT4, FXR2, FZD7, G3BP2, GABRQ, GADD45A, GADD45GIP1, GAN, GATA2, GDE1, GDI1, GEMIN5, GIGYF1, GINS3, GINS4, GIT1, GLMN, GLS2,
GMEB1, GMNN, GNL2, GNL3, GPAT4, GPATCH2L, GPATCH3, GPATCH4, GPHA2, GPR176, GPRC5B, GPRIN1, GPS2, GPT2, GRK6, GRPEL2, GRWD1, GSK3A, GSTM3, GTF2E1, GTPBP1, GTPBP3, GTPBP4, GVQW3, H2AC19,
H2AX, HAUS5, HAUS7, HBEGF, HCFC1, HDIP1, HELLS, HERC5, HGS, HM13, HMG20B, HNRNPA0, HNRNPM, HOXA1, HOXB6, HSD11B2, HSD17B10, HSF1, HSP90AA1, HSPA2, HSPBP1, HSPH1, HTRA2, HYAL3, ICAM1,
ICMT, IDS, IER5, IFI30, IFIT3, IFNLR1, IFRD2, IGHMBP2, IL11, IL1A, IL1B, IL1RN, IL7R, ILF2, IMP4, INHBA, INTS13, IP6K1, IPO4, IRAK1, IRF2BP1, IRS2, IRX2, ISG15, ISG20L2,
ISYNA1, ITPRIP, JPH1, JTB, JUN, KANSL2, KANSL3, KARS1, KAT2A, KBTBD6, KCNH8, KCNK1, KCTD13, KDF1, KDM1A, KDM2A, KDM2B, KDM6B, KEAP1, KHDC4, KHSRP, KIF18B, KIF22, KIF7, KIFC3,
KLC3, KLF16, KLF4, KLHDC3, KLHDC8A, KLHL15, KLHL18, KLHL21, KLHL23, KRI1, KRT18, KRT6A, KRT80, KRTAP3-1, KRTCAP2, LAD1, LAGE3, LARGE2, LAS1L, LASP1, LATS2, LCN2, LETM1, LHX2, LIMD1,
LIN37, LLPH, LMF2, LMNB2, LOC102724428, LONRF3, LPCAT2, LPCAT4, LRIF1, LRRC47, LRRC58, LRRC59, LRRC8B, LRRC8E, LSG1, LTB4R, LY6K, LYPD3, MAF1, MAFF, MAP2K3, MAP3K14, MAP3K21, MAP3K6, MAP3K9,
MAP7D1, MAPK15, MAPK1IP1L, MAPK8IP1, MARCKSL1, MARS2, MASTL, MAX, MBD1, MBD4, MCAM, MCM10, MCM3, MCM4, MCM7, MCM8, MED29, MED8, MEF2D, MELTF, MEPCE, METTL3, MFHAS1, MFSD12, MICB,
MIIP, MITF, MIURF, MKRN2, MLEC, MLF1, MLF2, MLLT11, MOAP1, MPDU1, MPV17L2, MRM3, MRPL37, MRPL49, MRPL55, MRPS11, MRPS2, MRPS25, MRPS30, MRPS34, MRPS7, MRTO4, MSH2, MSH6, MSX1,
MTARC1, MTCH1, MTERF3, MTHFD2, MTX1, MTX3, MUC2, MUL1, MYB, MYBBP1A, MYBL2, MYC, MYO19, N4BP3, NAA50, NAA80, NACC1, NADK, NASP, NAT8, NBPF1, NCAPD3, NCAPH2, NCBP2AS2, NDOR1,
NEDD9, NELFA, NEMP1, NETO2, NEU3, NFATC2IP, NFKB2, NFKBIB, NFYA, NGRN, NIP7, NIPA1, NIPAL1, NKX2-5, NOB1, NOC2L, NOC3L, NOL6, NOL8, NOLC1, NOP2, NOP56, NOPCHAP1, NOSIP, NPPC,
NPRL2, NPTX1, NR4A1, NR4A2, NRARP, NRIP3, NSMF, NSUN2, NSUN5, NT5DC2, NT5DC3, NTMT1, NUDC, NUDT19, NUMBL, NUP188, NUP42, NUP58, NUP62, NUP93, NXF1, NXPH4, OAS3, OASL, OGFOD1,
OLFM2, ORAI1, ORC6, OSBP2, OSR2, OTUD3, OVOL1, OXSR1, P2RY1, PAF1, PAQR3, PARP2, PAXBP1, PCGF1, PCNA, PCSK1N, PDCD11, PDCD2L, PDLIM7, PDRG1, PDXP, PDZD2, PEA15, PELO, PELP1,
PGAM5, PGBD1, PHB1, PHC3, PHETA2, PHLDA2, PHLDB3, PI3, PIDD1, PIGW, PIM2, PIP5K1A, PITPNA, PITPNM1, PKMYT1, PLAGL2, PLCG1, PLCXD2, PLD6, PLIN3, PLIN4, PLPP5, PLPPR2, PM20D2, PMAIP1,
PMPCA, PNMA1, PNN, PNO1, PNPLA2, POLD1, POLD3, POLDIP2, POLE3, POLGARF, POLR1D, POLR1G, POLR2A, POLR2C, POLR2D, POLR2E, POLR2H, POLR3A, POLR3G, POMK, POP5, PPFIA3, PPIF, PPM1G, PPP1R15A,
PPP1R15B, PPP1R8, PPP1R9B, PPP3CA, PPP4R3A, PPP5C, PPP6R1, PPY, PQBP1, PRCC, PRDM4, PREB, PRELID1, PRMT1, PRMT5, PROCR, PROSER1, PRPF19, PRPF3, PRPF38B, PRPF4, PRPS1L1, PRR13, PRSS23, PRXL2B,
PSMB5, PSMC3, PSMC3IP, PSMC4, PSMD11, PSMD2, PSMD3, PSMD4, PSMD8, PSME3, PTGER4, PTPN23, PTRH1, PTRH2, PUF60, PUSL1, PVR, PWP2, PYGB, PYGL, QRICH1, QTRT1, QTRT2, R3HDM4, RAB11FIP1,
RAB11FIP5, RAB13, RAB35, RAB5C, RAB5IF, RAD51, RAD54L, RAET1L, RANBP6, RANGAP1, RANGRF, RAP2A, RAPH1, RASSF8, RAVER1, RBBP6, RBM12, RBM15, RBM17, RBM22, RBM42, RBM48, RDH10, RDH13, RECQL4,
RELL1, RELL2, RELT, RFC2, RFC3, RFC5, RFLNB, RFWD3, RGMB, RGS16, RGS2, RHEBL1, RHOB, RHOBTB2, RHOV, RIMKLB, RIOK1, RIOX1, RIPOR1, RNASE7, RNASEH2A, RND1, RND3, RNF114, RNF126,
RNF168, RNF40, RNF41, RNF44, RNPS1, RPF2, RPL7L1, RPL9, RPP21, RPP25, RPS19BP1, RPUSD3, RRM2, RRN3, RRP12, RRP1B, RRP9, RRS1, RSL1D1, RSRC2, RTL10, RUBCN, RUNDC1, RUSC1, RUVBL1,
RUVBL2, S1PR3, SACS, SAE1, SAFB, SAFB2, SAMD14, SAMD9, SARDH, SART1, SAV1, SBDS, SBNO1, SCAF1, SCAF4, SCML2, SDCBP, SDE2, SDR16C5, SEC14L3, SELENOM, SEMA3B, SENP3, SERTAD1, SERTAD2,
SETD7, SF1, SF3A1, SF3A2, SF3B2, SFT2D2, SGTA, SH2D2A, SH2D3A, SH2D4A, SIGMAR1, SIRT1, SIX1, SIX4, SKA3, SLBP, SLC10A3, SLC19A1, SLC19A2, SLC20A1, SLC25A15, SLC25A19, SLC25A21, SLC25A22, SLC25A25,
SLC25A39, SLC25A4, SLC25A44, SLC27A4, SLC29A1, SLC30A1, SLC30A3, SLC35E4, SLC38A1, SLC39A14, SLC39A6, SLC41A1, SLC4A2, SLC52A2, SLC5A3, SLC5A6, SLF2, SMAD5, SMIM13, SMPD4, SMTN, SMYD5, SNAI1, SNAPC1, SNIP1,
SNRNP40, SNRNP70, SNRPB, SNX8, SOCS4, SOWAHC, SOX4, SPHK1, SPOUT1, SPRING1, SPRY4, SPSB3, SPTAN1, SPTY2D1, SRF, SRFBP1, SRMS, SRRT, SSRP1, SSX2IP, STAC, STARD7, STEAP4, STIP1, STK35,
STK39, STOML2, STRIP2, STRN4, STX1A, STX5, STX6, SUPT5H, SURF2, SURF6, SYNM, TACC3, TACR1, TAF11, TAF1C, TAF5L, TAF6, TAF7, TBC1D13, TBL3, TCHH, TCOF1, TDG, TEAD4, TENT4B,
TEX30, TFAP4, TFDP1, THAP10, THAP4, THBS1, THOC3, TIGAR, TIMELESS, TIMM10B, TIMM13, TIMM44, TIMM50, TLE1, TLE3, TLNRD1, TMED8, TMEM109, TMEM147, TMEM158, TMEM167A, TMEM201, TMEM214, TMEM33, TMX2,
TNFAIP1, TNFAIP8L2-SCNM1, TNFRSF10A, TNFRSF10B, TNFRSF10D, TNFRSF12A, TNPO1, TNPO2, TOB2, TOMM34, TOMM40, TONSL, TOP3A, TOR1B, TOX4, TP53BP2, TPD52L2, TPM3, TRABD, TRAF4, TRAPPC4, TRIAP1, TRIM11, TRIM25, TRIM26,
TRIM28, TRIM35, TRIP13, TRIP6, TRMT2A, TRMT61A, TRMU, TSC22D1, TSC22D2, TSEN54, TSPYL1, TSPYL2, TSPYL4, TSR1, TTC4, TTF1, TTI1, TTL, TTLL12, TUBA4A, TUBB2A, TUBB4B, TUBB6, TUBG1, TUBGCP4,
TUFT1, TWNK, TXLNA, TXLNG, TXNL4A, TXNL4B, TYMS, TYW2, UAP1, UBALD1, UBE2C, UBE2G2, UBE2J2, UBE2Q1, UBE2T, UBFD1, UBQLN4, UBXN11, UBXN7, UFD1, UHRF1, UHRF2, UIMC1, ULBP2, ULBP3,
UMPS, UNC13D, UNG, UPF1, UPF3B, UPP1, UQCC3, URB2, USB1, USP11, USP36, USP37, USP39, USP42, UTP20, UTP23, UTP4, UXT, VDR, WARS1, WBP11, WDHD1, WDR46, WDR53, WDR55,
WDR62, WDR74, WDR77, WDR82, WDR90, WFS1, WIZ, WNT10B, WRAP53, XAB2, XPO5, XRCC2, YJU2, YOD1, YTHDF1, YWHAH, ZBTB34, ZBTB39, ZBTB40, ZBTB43, ZBTB9, ZC3H18, ZDHHC23, ZDHHC5, ZFP36L2,
ZFP57, ZFR, ZMYND19, ZNF106, ZNF121, ZNF124, ZNF136, ZNF143, ZNF200, ZNF232, ZNF239, ZNF260, ZNF263, ZNF282, ZNF286A, ZNF296, ZNF3, ZNF30, ZNF317, ZNF35, ZNF354A, ZNF365, ZNF367, ZNF394, ZNF398,
ZNF410, ZNF473, ZNF483, ZNF574, ZNF593, ZNF598, ZNF607, ZNF622, ZNF672, ZNF692, ZNF697, ZNF703, ZNF707, ZNF749, ZNF761, ZNF770, ZNHIT6, ZNRD2, ZPR1, ZSCAN29, ZSCAN32, ZSWIM1, ZWINT, ZXDC, ZYG11A,
ZYX

Down-regulated or lower (1106):
COQ5, ZMYND8, SYTL1, PMPCB, HOMER2, TRAPPC9, TBC1D5, CD9, WNT4, C1RL, TTC7B, MMAA, BTBD9, ATP2B4, ZHX2, FAM114A2, SLC35A3, NEMF, PPP2R2C, MARCHF6, PPP2R5A, GOLM2, NCK2, CEP63, PSD3,
PHKB, ASCC3, MTUS1, DENND4A, ENAH, AKAP9, MBTPS2, CIAO3, AOPEP, MTFR1L, LMBRD1, NF1, GNPAT, NFIB, PLOD2, KIF14, ESYT2, ORAI3, PSCA, SYNE2, KDM5B, ANKRD44, LRRCC1, EFNA5, SCRN3,
FNDC3B, FAM120B, UBE2E2, DIS3L2, FYB1, EDEM2, ENOX2, PPP1R21, TGFBI, PDE9A, NLRP8, EDIL3, FAABTP, BIRC6, CLDN8, PRKD2, ERMP1, HPS3, CDC42SE2, ARSG, ATOH8, RUFY4, ENOSF1, LAMA4, BRD7,
ACKR3, KMT2C, MBLAC2, ABHD2, SFTPD, CMIP, PCCA, ADGRF1, ARFGEF2, TENM3, MEGF8, SLC9A7, MBNL2, PPP3CA, PTBP3, HMGCR, UNC5B, SULF2, IL20RA, IL10RB, EXT1, MON2, KIF13A, CTNND1, CPVL,
MAPT, GOLGA1, REPS1, OLFML2A, WDR7, MSH3, APH1B, PARVA, COX18, PIGV, MIPOL1, B4GALNT3, TRIM6-TRIM34, RPS6KA3, SMIM14, ARL15, LRBA, SVEP1, COL4A5, ACTR3, UBR5, UBE2H, DENND5B, MIPEP, ATRX,
FAR2, ACACA, TRAPPC6A, TM9SF3, IGF2BP3, UBE2R2, RPTOR, H6PD, ARFIP1, MAN2A1, CYP1B1, DCAF6, KREMEN1, NEMP2, CCDC146, ATF6, FTO, NGFR, CLIP4, UFL1, P2RX4, COMMD7, ABCB11, RNF141, SPIDR,
COPB1, PTPRK, ADAMTS13, SRD5A3, EPHB2, TMEM59, ROBO1, HSP90B1, PBX1, SND1, ERC1, AKAP7, ITGB5, DHRS3, GLI3, GAGE12F, PPP4R3B, HDAC6, FBXL5, RALGPS2, SLFN5, TRPC4AP, ARHGEF3, S100A11, YAP1,
ALPK1, ZMYM4, PADI3, RB1, SLC52A1, POU2AF3, CEP290, LAMC1, TM9SF2, FITM2, RHOT1, CNOT2, SH3KBP1, UBR2, BORCS5, TBL1XR1, KIAA1217, ABCC2, NFIA, TLK1, CAPN2, ASS1, PALM2AKAP2, EMP1, UST,
MBD5, PTTG1IP, SORBS2, LYST, MOXD1, SNX29, MUC1, CASK, HGSNAT, CLEC16A, PTPN13, NR3C1, HELZ, DAGLA, CH25H, GALNT10, EHD2, DNAH5, PIGU, FMNL2, AP5M1, APLP2, PLCG2, COL18A1, NSMCE2,
SLTM, ALDH1A3, PRNP, CSTPP1, ARHGAP10, PAFAH1B1, MAOA, BAZ2B, VAC14, LAMB1, PRKCSH, FBXO8, ARB2A, DENND5A, THNSL2, PHF21A, ZNF362, ADAM10, ELOVL5, SORL1, NCKAP1, DENND4C, NUDT12, ATXN1, RBPJ,
TMEM87B, TACC2, MAP4, PGK1, ELAPOR2, SERPINB1, MTHFR, FBXW4, DNAJC13, MYO1D, LHPP, COL5A2, TPST2, PRDM5, ZNF827, EIF4A2, SMARCAL1, FGFBP1, EXD3, CD44, TMEM178A, ARHGEF9, TTLL10, HIF1A, NPHP3,
ADAP1, RSRC1, PTK2, NCOR1, PRKCE, TTC7A, ERAP2, IDH1, MCC, SLC10A7, ABCC1, DOCK9, RBMS3, PCNX1, HMGCLL1, SGO2, PRORP, STS, EEF1D, PYROXD2, DYNC1I2, GLYAT, EEA1, GBE1, TRIM44,
CCND1, STK39, SERINC3, ASCC1, WFDC2, ITGA6, ESR1, MARF1, KNTC1, LAMC2, HDAC4, GALNT1, PDS5B, TBC1D7, HECTD1, VPS36, EEF1G, EIF4G3, ATP11C, TCP11L1, PJA2, ECH1, PLEKHF2, MYH10, MAML2,
DAAM1, PLEKHA5, TACSTD2, EIF4B, RAPGEF1, LONP2, ACTR10, EIF3H, CAPRIN1, QTMAN, TLL1, TLR3, KTN1, MPP7, ALDH7A1, SLC41A2, CCDC88A, CLMN, METTL9, GALNT15, GPX2, TMEM168, GALNT2, PPP2R2B, GALNT3,
BMPR2, MED12, P2RY2, ITGB6, SMAD2, ALDH3A2, PDGFC, RTN4RL1, BRD10, ANTXR1, SAMD12, CTBP2, PPM1B, CPPED1, ETFA, IPO8, PTEN, UBAC1, UNC13B, CERT1, ABTB3, GPD2, COBLL1, TULP4, SSBP3,
FHIP1A, AP2B1, LYN, MAD1L1, TRIP12, DHX32, PICALM, ACAD10, RHBDD1, MYCBP2, PTPN14, EFR3A, AFG1L, PARD3, TMEM123, COG5, VWF, ID1, RPL7A, MMP28, IGFBP7, LRP11, PATJ, STAU2, APP,
FN1, ECPAS, EML6, IRF2, WWP1, MFSD6, CFAP73, CNOT6, CTIF, CRYZL1, MARCHF8, IKBKB, EPB41L2, ARID1B, CEP128, DOCK1, IGF1R, A4GALT, HSPA5, EFEMP1, FAM168A, TCF7L2, AK1, D2HGDH, CYSLTR1,
NPNT, LTA4H, AGPAT3, GEMIN8, CLTC, LGALS14, ATF7IP, SPNS1, CREB3L2, RACK1, CNNM2, ANXA8L1, CD164, SPG11, IARS1, GLB1L, GNS, SDC1, COL4A2, VIPAS39, CARD16, CTDSP2, PPM1H, USP9X, CARMIL1,
CD46, ALG6, ATP6AP2, TSPAN9, SOS2, ADD3, STK38, GALNT18, DARS1, RBM47, BACE1, IGF2R, KIAA0319L, AGA, MEGF6, MBTPS1, HTRA1, SH3PXD2A, UGGT2, NAGLU, BTBD8, TRIM69, ACSS2, EID1, RASAL2,
PPP1R12B, RXRA, PRKCZ, PARN, LMAN1, AKAP3, INPP4B, STX17, IQGAP1, ARHGAP35, MAST4, AMOT, MAP3K5, HMMR, STK24, ZRANB3, NUP210, IPO7, TRIOBP, ARHGAP21, MIB1, FAM13B, HOXB3, SCNN1A, UBL4A,
ZMIZ1, C6orf120, USP34, TRIO, HLCS, AKR1C1, SSBP2, TSKU, IL6R, USP48, NEK1, WNT9A, CYP2A6, C1S, SLC12A6, BPTF, HADHB, CNTN1, VWA8, LPP, KCTD16, WDR70, CCDC91, DST, PDIA3,
CCNYL1, TSPAN18, RPS6KA5, MACROD1, SNCAIP, CUX1, ARHGAP30, ENO1, TMTC1, PARP8, CD200R1, NT5DC1, HNRNPK, HMGCS1, SNX2, TASOR, USO1, ACTR2, SPTLC2, SMARCC1, ATP6V1H, NHLRC2, ARHGEF4, PTPRA, TBCK,
NSD1, TTC23, ATP7B, ATP2C2, C2orf42, DENND1B, FAM120A, PAFAH2, ENTPD5, PIK3CB, CCNY, IARS2, NAV2, APPL1, TGFBR3, NFYC, TXLNB, FCHSD2, SERPINB5, CNTLN, COPG2, B3GNT5, PTPN9, OMA1, SLC16A7,
RABGAP1, KIF1B, MAGI3, YPEL5, NEURL1B, MX1, EPS15, NRIP1, FAF1, OPHN1, NEBL, AKT3, FDFT1, TMEM131, ARHGAP19, CHD9, TTC39A, PCNX2, DSC3, FUT8, PTBP2, TMEM8B, WASHC5, FZR1, SRGAP2,
ALG9, TUBB, DGKA, EVL, ATRN, TCF12, VAPB, CUL4B, EEFSEC, ATG5, SPARC, ARL6IP5, BABAM2, EPB41, PLEKHA2, PRKDC, RGS5, NBAS, CPSF2, DOP1A, ALDH6A1, SCGB1D1, USP30, MYH14, MICU1,
TMEM187, EYA2, TRAPPC11, KIAA1671, TOP2A, NDRG3, SCD, FBLN2, ZFYVE9, PCSK5, SH3RF2, ARFGEF1, NCOA3, ALCAM, SRBD1, IFT80, TBL1X, FBXL17, PPP2R5E, PHLPP1, TP63, GCLC, ELOVL6, DYM, ATP1A4,
CRACDL, CHURC1-FNTB, CDK5RAP2, SOS1, PRSS12, PRR11, PGPEP1, PERP, PRSS16, RNF112, NUDT6, FAM162A, SNX25, SIPA1L1, EXOC4, ASPH, ABR, KATNIP, TTBK2, GLG1, RHOBTB3, CHD6, TNS3, MSMO1, RNASEL,
ETAA1, PDS5A, CTSC, HSD17B4, PEX12, AGGF1, EGFR, HEXA, ZFAND3, LIMCH1, MBOAT2, TRERF1, HSPA8, CCDC191, H2AC6, CD82, DAG1, CPT1A, SLC44A1, TRIP11, THRB, TAC4, JPH2, WNT10A, STARD4,
PSMG2, BRWD3, IREB2, VPS13C, RNF130, ITGB1, SLC9D1, ARPIN-AP3S2, RPS6KA2, SUMF2, CSDE1, TARBP1, PEDS1, VPS8, HDAC8, IMPACT, CCDC57, UGT1A6, LY6D, ALDH3A1, MAPKAP1, WDFY3, MRTFB, CFDP1, PPFIBP1,
PPP2R3A, SLC39A10, SPAG6, TTC14, SCPEP1, ACSL1, CCDC80, HADHA, SFTPA2, PRKCH, PITPNM3, AAK1, KIF4A, LMLN, MATN2, PDCD6IP, CD96, PTK7, CAPNS1, CIRSR, ABCB7, CD109, RUSF1, C1orf21, LGALS8,
TIAM1, DDHD2, UBR3, LOC102724560, BBX, NCOA1, SVIL, CGGBP1, AIG1, AGAP1, HACE1, ZZEF1, IFT70B, ATG2B, DHDDS, MLYCD, LOXL2, ERLIN1, GBP4, ADGRL2, ITM2B, TOM1L2, EIF2A, SEPTIN10, CTNNA1,
LRRN2, MCCC2, ADAM9, ITPR2, PCMTD2, VAV3, TMEM135, EXOC6B, APBB2, ICE2, METAP2, SLX4IP, PRKACB, HEATR5B, FER, TC2N, TANC1, GNAQ, OSMR, SUCLG2, BBS2, SKIC3, XRN1, ZMYM6, CLCA2,
ADAM17, CPLANE1, TBC1D22A, RNF103-CHMP3, PMEPA1, BLTP1, PCDHB16, FIG4, COQ8B, XRCC4, EML4, PADI2, GSTZ1, GTF2I, MAP3K4, SLC44A5, P4HA1, EXT2, SLC39A11, MTMR11, CLCN6, SNX13, GOLGA4, SPNS2, DLG5,
SBF2, TAF9B, MPRIP, MAN1A2, TKT, GSN, POLI, PTPRM, DNAAF9, TNFRSF1A, DNAJC10, IFT27, DAB2IP, BMPR1B, PROS1, PLEKHA7, PCBP3, THBD, DSG3, NIPBL, OSBPL1A, LNX1, TMTC4, PTPRQ, CLSTN1,
SLC9A8, SLC25A6, LRAT, ANXA2, GPRC5C, CAB39, FBLN1, ACAP2, UBC, RNF213, FLYWCH1, USP32, XPO1, MED23, XXYLT1, IFT74, PIGK, GPCPD1, SLCO3A1, ZFYVE16, KDM4C, CLCN3, SHROOM2, FYN, CDC42BPA,
SYTL2, CENPE, ADAM22, CTNND2, LPGAT1, REPS2, BRAF, PTGFRN, ATG7, IKZF2, IGFBP3, FOCAD, C2CD5, SORCS2, NUCKS1, SEPSECS, ANK3, MFN1, TRIM33, GATA3, TSTD1, ELF3, MCM9, SLC7A5, SORT1,
EXOC2, DHRS7, CNTNAP3B, LMBRD2, RBM43, BCAS4, PCYOX1, ATP7A, SLC41A3, XPR1, CDH2, KSR1, RPL3, SERPINB13, CYP4F11, SCFD1, HNRNPDL, EPB41L1, ITGAV, CLIC4, VPS13D, AASS, DSG2, USP3, ARHGAP18,
HSD17B12, WNT7B, MMRN2, KITLG, ST6GALNAC2, EIF2S3, VPS41, PPARA, KRT5, CLEC1B, TCF25, SEL1L3, VPS13B, ARMC8, TIA1, MMAB, MAGT1, BMPR1A, TOP6BL, PARP11, ST6GAL1, EHMT1, ZDHHC17, PIGN, MED13L,
CAV1, COL4A6, DDX42, MACF1, BZW2, SF3B1, ASXL1, PTPN4, FTH1, SLC3A2, KLHDC2, SLC35E2B, GPNMB, WWC3, NIPSNAP1, LANCL1, ATP9A, EHBP1, INTS2, METTL15, TSPAN5, ENPEP, DOCK7, RABGAP1L, POT1,
MYOT, PRUNE2, KIDINS220, KLK10, LRP1B, MCTP2, PAN3, GPSM2, IFNGR1, LGR6, ESRP1, GABPB2, UBAC2, CLASP1, RBL2, USP49, MARCKS, COL4A4, OSBPL8, GRAMD4, ITFG1, SRGAP2C, WDR11, FZD6, ABCA12,
SYNGAP1, PROC, NCKAP5, SYCP2, PLS3, ANO6, PTPRJ, CAMK2D, OS9, SORBS1, ERLIN2, PPP6C, CRIM1, ZNF704, ERCC5, UVRAG, ATP8B1, OSBPL9, PIGF, DOP1B, COL21A1, NUBPL, GSR, TCEA1, IFT140,
FRAS1, ARHGAP26, COL5A1, BNIP3L, PABPC4, ABCC4, GRK5, MTHFD1L, SKAP2, SLC38A10, BCKDHB, MYOM2, ERI2, DMXL1, UTRN, DNAL1, FRMD4B, NEK9, KLHL5, AKR1B10, BRF1, DENND1A, TBC1D8, BACE2, SEMA3E,
PPP1CB, ADIRF, CASTOR1, TAOK3, CD36, LIMA1, MYOF, ERAP1, CAND1, ITPKC, KIF16B, ERP44, TRA2A, UBE4B, MINAR1, DLG1, HIPK2, ASH1L, BTN3A2, SLC30A9, SDCCAG8, HS3ST6, ATAD2B, DPY19L4, HIBADH,
SLITRK6, DIP2B, FSIP2, ARID5B, PITRM1, SERPINF1, SNX14, TALDO1, VPS53, SMG6, TMED10, SH3TC1, RBFOX2, FRA10AC1, INPP5A, R3HDM2, SCMH1, SLC16A13, VAV2, NABP1, NTN4, PLXNA2, DCAF10, NUDT18, ATXN10,
MSI2, SEMA5A, LRRC28, SEMA4B, RALGAPA2, ADCY9

Study: GSE229973
